Organism: Homo sapiens
Source: Enrichr library LINCS L1000 Chem Pert
Set type: genes differentially expressed after treatment with a drug or compound
Resource: https://clue.io/

Up-regulated or higher (110):
- PIK3R4 (phosphoinositide-3-kinase regulatory subunit 4)
- PLEKHH3 (pleckstrin homology, MyTH4 and FERM domain containing H3)
- FAM149B1 (family with sequence similarity 149 member B1)
- HDAC6 (histone deacetylase 6)
- ZPBP (zona pellucida binding protein)
- ABCA1 (ATP binding cassette subfamily A member 1)
- HNRNPAB (heterogeneous nuclear ribonucleoprotein A/B)
- SLC5A6 (solute carrier family 5 member 6)
- PEX5 (peroxisomal biogenesis factor 5)
- CYLD (CYLD lysine 63 deubiquitinase)
- TANC2 (tetratricopeptide repeat, ankyrin repeat and coiled-coil containing 2)
- TALDO1 (transaldolase 1)
- HSPG2 (heparan sulfate proteoglycan 2)
- MPP3 (MAGUK p55 scaffold protein 3)
- HLF (HLF transcription factor, PAR bZIP family member)
- AQP1 (aquaporin 1 (Colton blood group))
- CHST3 (carbohydrate sulfotransferase 3)
- GRM1 (glutamate metabotropic receptor 1)
- CAPZA2 (capping actin protein of muscle Z-line subunit alpha 2)
- ACKR4 (atypical chemokine receptor 4)
- IPO7 (importin 7)
- NPBWR2 (neuropeptides B and W receptor 2)
- PLGRKT (plasminogen receptor with a C-terminal lysine)
- WFDC8 (WAP four-disulfide core domain 8)
- ACAA2 (acetyl-CoA acyltransferase 2)
- NUDT21 (nudix hydrolase 21)
- RARB (retinoic acid receptor beta)
- ZRSR2 (zinc finger CCCH-type, RNA binding motif and serine/arginine rich 2)
- PPP2R5D (protein phosphatase 2 regulatory subunit B'delta)
- TATDN2 (TatD DNase domain containing 2)
- GNAI3 (G protein subunit alpha i3)
- B9D2 (B9 domain containing 2)
- CA4 (carbonic anhydrase 4)
- FZD1 (frizzled class receptor 1)
- HMGA2 (high mobility group AT-hook 2)
- NR2F6 (nuclear receptor subfamily 2 group F member 6)
- CDKN1B (cyclin dependent kinase inhibitor 1B)
- HLTF (helicase like transcription factor)
- ZWINT (ZW10 interacting kinetochore protein)
- ATRX (ATRX chromatin remodeler)
- NALF2 (NALCN channel auxiliary factor 2)
- ITGB3 (integrin subunit beta 3)
- UCP3 (uncoupling protein 3)
- PTPN22 (protein tyrosine phosphatase non-receptor type 22)
- MAB21L1 (mab-21 like 1)
- ST3GAL6 (ST3 beta-galactoside alpha-2,3-sialyltransferase 6)
- NPTN (neuroplastin)
- PRLH (prolactin releasing hormone)
- DNM1L (dynamin 1L)
- ZNF93 (zinc finger protein 93)
- ZNHIT1 (zinc finger HIT-type containing 1)
- IFNGR1 (interferon gamma receptor 1)
- PAX8 (paired box 8)
- DMWD (DM1 locus, WD repeat containing)
- CCL17 (C-C motif chemokine ligand 17)
- FDFT1 (farnesyl-diphosphate farnesyltransferase 1)
- ERG (ETS transcription factor ERG)
- CAP2 (cyclase associated actin cytoskeleton regulatory protein 2)
- EPS8 (EGFR pathway substrate 8, signaling adaptor)
- DCUN1D4 (defective in cullin neddylation 1 domain containing 4)
- POU4F2 (POU class 4 homeobox 2)
- ALDH1L1 (aldehyde dehydrogenase 1 family member L1)
- ARHGAP19 (Rho GTPase activating protein 19)
- L1CAM (L1 cell adhesion molecule)
- SMC3 (structural maintenance of chromosomes 3)
- ABCE1 (ATP binding cassette subfamily E member 1)
- DSG2 (desmoglein 2)
- CAPN10 (calpain 10)
- IFT81 (intraflagellar transport 81)
- SLC14A2 (solute carrier family 14 member 2)
- ADH5 (alcohol dehydrogenase 5 (class III), chi polypeptide)
- MIF (macrophage migration inhibitory factor)
- AKR1B1 (aldo-keto reductase family 1 member B)
- KNL1 (kinetochore scaffold 1)
- ZNF84 (zinc finger protein 84)
- ARL4C (ARF like GTPase 4C)
- PMPCA (peptidase, mitochondrial processing subunit alpha)
- UTP14A (UTP14A small subunit processome component)
- FAM234B (family with sequence similarity 234 member B)
- LMO4 (LIM domain only 4)
- HEBP1 (heme binding protein 1)
- FGFR2 (fibroblast growth factor receptor 2)
- ASRGL1 (asparaginase and isoaspartyl peptidase 1)
- TERF2IP (TERF2 interacting protein)
- AURKA (aurora kinase A)
- IER3IP1 (immediate early response 3 interacting protein 1)
- HACL2 (2-hydroxyacyl-CoA lyase 2)
- RAC2 (Rac family small GTPase 2)
- FRMPD1 (FERM and PDZ domain containing 1)
- DHX38 (DEAH-box helicase 38)
- RPAP1 (RNA polymerase II associated protein 1)
- CHD8 (chromodomain helicase DNA binding protein 8)
- AAGAB (alpha and gamma adaptin binding protein)
- CEP72 (centrosomal protein 72)
- GULP1 (GULP PTB domain containing engulfment adaptor 1)
- LILRB3 (leukocyte immunoglobulin like receptor B3)
- PNLIPRP2 (pancreatic lipase related protein 2 (gene/pseudogene))
- APOF (apolipoprotein F)
- ITGB4 (integrin subunit beta 4)
- MFNG (MFNG O-fucosylpeptide 3-beta-N-acetylglucosaminyltransferase)
- ABCA5 (ATP binding cassette subfamily A member 5)
- ZP2 (zona pellucida glycoprotein 2)
- GYS1 (glycogen synthase 1)
- GNL3L (G protein nucleolar 3 like)
- UBQLN2 (ubiquilin 2)
- CTRB2 (chymotrypsinogen B2)
- CLCNKB (chloride voltage-gated channel Kb)
- FBXO11 (F-box protein 11)
- APEH (acylaminoacyl-peptide hydrolase)
- DRD1 (dopamine receptor D1)

Down-regulated or lower (61):
- AARS1 (alanyl-tRNA synthetase 1)
- ADRB3 (adrenoceptor beta 3)
- AGK (acylglycerol kinase)
- APOL3 (apolipoprotein L3)
- APOL5 (apolipoprotein L5)
- ARHGDIA (Rho GDP dissociation inhibitor alpha)
- ARL6IP1 (ARL6 interacting reticulophagy regulator 1)
- ASB1 (ankyrin repeat and SOCS box containing 1)
- ATP2B2 (ATPase plasma membrane Ca2+ transporting 2)
- ATP6V1C1 (ATPase H+ transporting V1 subunit C1)
- BAHCC1 (BAH domain and coiled-coil containing 1)
- BOP1 (BOP1 ribosomal biogenesis factor)
- BZW1 (basic leucine zipper and W2 domains 1)
- C11orf58 (chromosome 11 open reading frame 58)
- C5 (complement C5)
- CALD1 (caldesmon 1)
- CASK (calcium/calmodulin dependent serine protein kinase)
- CD47 (CD47 molecule)
- CD84 (CD84 molecule)
- CDC45 (cell division cycle 45)
- CDYL (chromodomain Y like)
- CEACAM3 (CEA cell adhesion molecule 3)
- CEND1 (cell cycle exit and neuronal differentiation 1)
- CENPC (centromere protein C)
- CIC (capicua transcriptional repressor)
- CLIC1 (CLIC family member 1)
- DAXX (death domain associated protein)
- DCTN3 (dynactin subunit 3)
- DCUN1D4 (defective in cullin neddylation 1 domain containing 4)
- DENR (density regulated re-initiation and release factor)
- DEPDC1 (DEP domain containing 1)
- DHRS12 (dehydrogenase/reductase 12)
- DHRS2 (dehydrogenase/reductase 2)
- DLGAP1 (DLG associated protein 1)
- DOCK6 (dedicator of cytokinesis 6)
- DVL1 (dishevelled segment polarity protein 1)
- EFNB1 (ephrin B1)
- EIF3M (eukaryotic translation initiation factor 3 subunit M)
- EIF4G1 (eukaryotic translation initiation factor 4 gamma 1)
- EML3 (EMAP like 3)
- EPOR (erythropoietin receptor)
- EPS8L2 (EPS8 signaling adaptor L2)
- GBE1 (1,4-alpha-glucan branching enzyme 1)
- HESX1 (HESX homeobox 1)
- HFE (homeostatic iron regulator)
- ICMT (isoprenylcysteine carboxyl methyltransferase)
- IDH3G (isocitrate dehydrogenase (NAD(+)) 3 non-catalytic subunit gamma)
- ISL1 (ISL LIM homeobox 1)
- ITGB5 (integrin subunit beta 5)
- LDHA (lactate dehydrogenase A)
- NR0B1 (nuclear receptor subfamily 0 group B member 1)
- NR0B2 (nuclear receptor subfamily 0 group B member 2)
- NRIP1 (nuclear receptor interacting protein 1)
- OXCT1 (3-oxoacid CoA-transferase 1)
- PGM5 (phosphoglucomutase 5)
- PIN1 (peptidylprolyl cis/trans isomerase, NIMA-interacting 1)
- SLCO5A1 (solute carrier organic anion transporter family member 5A1)
- SMNDC1 (survival motor neuron domain containing 1)
- STAT5B (signal transducer and activator of transcription 5B)
- UBE2J1 (ubiquitin conjugating enzyme E2 J1)
- UBE3B (ubiquitin protein ligase E3B)

Set: CPC006 HCT116 6H-methylene blue-10.0
